# AA-38-TT50_1uM

Organism: Homo sapiens
Source: Harmonizome dataset NIBR DRUG-seq U2OS MoA Box Gene Expression Profiles
Set type: drug perturbation
Association: gene-drug perturbation associations by differential expression of gene following drug perturbation
Measurement: gene expression by RNA-seq

Dose=1uM, Anandamide, K(V)4.3 Channel Blocker;TRPV1 (Vanilloid VR1 Receptor) Agonists;Cannabinoid CB1 Agonists targeting CNR1, CNR2, TRPV1, GPR55 (Novartis, 5281969)

Increased expression (4):
TIMM8B, MYL6, APRT, TUBB4B

Decreased expression (3):
FAM114A1, TXNRD1, PLIN4

Link: https://pubchem.ncbi.nlm.nih.gov/compound/5281969
